Organism: Homo sapiens
Source: Enrichr library LINCS L1000 Chem Pert
Set type: genes differentially expressed after treatment with a drug or compound
Resource: https://clue.io/

Up-regulated or higher (52):
- ABCC5 (ATP binding cassette subfamily C member 5)
- ABCG1 (ATP binding cassette subfamily G member 1)
- AGR2 (anterior gradient 2, protein disulphide isomerase family member)
- BLVRB (biliverdin reductase B)
- CD55 (CD55 molecule (Cromer blood group))
- CPM (carboxypeptidase M)
- CSF2RB (colony stimulating factor 2 receptor subunit beta)
- CTH (cystathionine gamma-lyase)
- CTSA (cathepsin A)
- CTSL (cathepsin L)
- DEFB1 (defensin beta 1)
- DNAJC12 (DnaJ heat shock protein family (Hsp40) member C12)
- ELF3 (E74 like ETS transcription factor 3)
- FLG (filaggrin)
- FOXO3 (forkhead box O3)
- HBD (hemoglobin subunit delta)
- HES1 (hes family bHLH transcription factor 1)
- HNRNPA1 (heterogeneous nuclear ribonucleoprotein A1)
- HSPA6 (heat shock protein family A (Hsp70) member 6)
- HSPB8 (heat shock protein family B (small) member 8)
- IGFBP7 (insulin like growth factor binding protein 7)
- KLHDC2 (kelch domain containing 2)
- KLHL24 (kelch like family member 24)
- LGALS3BP (galectin 3 binding protein)
- MAN2B1 (mannosidase alpha class 2B member 1)
- MERTK (MER proto-oncogene, tyrosine kinase)
- MID1 (midline 1)
- MTSS1 (MTSS I-BAR domain containing 1)
- MVP (major vault protein)
- MXRA5 (matrix remodeling associated 5)
- NEDD4L (NEDD4 like E3 ubiquitin protein ligase)
- NEFL (neurofilament light chain)
- PACSIN3 (protein kinase C and casein kinase substrate in neurons 3)
- PLAAT3 (phospholipase A and acyltransferase 3)
- PLAAT4 (phospholipase A and acyltransferase 4)
- PSMB8 (proteasome 20S subunit beta 8)
- RAI14 (retinoic acid induced 14)
- S100A4 (S100 calcium binding protein A4)
- S100P (S100 calcium binding protein P)
- SCNN1A (sodium channel epithelial 1 subunit alpha)
- SH3BP4 (SH3 domain binding protein 4)
- SNAP23 (synaptosome associated protein 23)
- SNAP25 (synaptosome associated protein 25)
- STK10 (serine/threonine kinase 10)
- SULT1A1 (sulfotransferase family 1A member 1)
- TFF3 (trefoil factor 3)
- TNS3 (tensin 3)
- TRIM2 (tripartite motif containing 2)
- TSC22D3 (TSC22 domain family member 3)
- UBXN4 (UBX domain protein 4)
- WDR45 (WD repeat domain 45)
- WFDC2 (WAP four-disulfide core domain 2)

Down-regulated or lower (70):
- MEX3D (mex-3 RNA binding family member D)
- GAL (galanin and GMAP prepropeptide)
- CKS2 (CDC28 protein kinase regulatory subunit 2)
- TPX2 (TPX2 microtubule nucleation factor)
- HACD3 (3-hydroxyacyl-CoA dehydratase 3)
- MAZ (MYC associated zinc finger protein)
- RANBP1 (RAN binding protein 1)
- ARHGDIA (Rho GDP dissociation inhibitor alpha)
- UBE2S (ubiquitin conjugating enzyme E2 S)
- FABP5 (fatty acid binding protein 5)
- SCD (stearoyl-CoA desaturase)
- EGFR (epidermal growth factor receptor)
- PLK1 (polo like kinase 1)
- UBE2C (ubiquitin conjugating enzyme E2 C)
- MYBL2 (MYB proto-oncogene like 2)
- CDKN2C (cyclin dependent kinase inhibitor 2C)
- PFKP (phosphofructokinase, platelet)
- DLGAP5 (DLG associated protein 5)
- MKI67 (marker of proliferation Ki-67)
- SMC4 (structural maintenance of chromosomes 4)
- TIMP3 (TIMP metallopeptidase inhibitor 3)
- C6orf62 (chromosome 6 open reading frame 62)
- NELL2 (neural EGFL like 2)
- PSIP1 (PC4 and SRSF1 interacting protein 1)
- LBR (lamin B receptor)
- HSPA8 (heat shock protein family A (Hsp70) member 8)
- PBK (PDZ binding kinase)
- RGCC (regulator of cell cycle)
- CCNF (cyclin F)
- YWHAE (tyrosine 3-monooxygenase/tryptophan 5-monooxygenase activation protein epsilon)
- SRRM1 (serine and arginine repetitive matrix 1)
- ANP32E (acidic nuclear phosphoprotein 32 family member E)
- LPL (lipoprotein lipase)
- YKT6 (YKT6 vesicular SNARE protein)
- ME1 (malic enzyme 1)
- ANP32A (acidic nuclear phosphoprotein 32 family member A)
- CCNB2 (cyclin B2)
- CDC25A (cell division cycle 25A)
- SRM (spermidine synthase)
- RPIA (ribose 5-phosphate isomerase A)
- ATAD2 (ATPase family AAA domain containing 2)
- NETO2 (neuropilin and tolloid like 2)
- TOP2A (DNA topoisomerase II alpha)
- CDC42 (cell division cycle 42)
- CHI3L2 (chitinase 3 like 2)
- CXCL8 (C-X-C motif chemokine ligand 8)
- TMEM97 (transmembrane protein 97)
- LMNB2 (lamin B2)
- DCN (decorin)
- CDKN3 (cyclin dependent kinase inhibitor 3)
- HNRNPA3 (heterogeneous nuclear ribonucleoprotein A3)
- KIF20A (kinesin family member 20A)
- CENPA (centromere protein A)
- MYBL1 (MYB proto-oncogene like 1)
- CAV2 (caveolin 2)
- UAP1 (UDP-N-acetylglucosamine pyrophosphorylase 1)
- IGHD (immunoglobulin heavy constant delta)
- BIRC5 (baculoviral IAP repeat containing 5)
- MCM4 (minichromosome maintenance complex component 4)
- FABP7 (fatty acid binding protein 7)
- RGS5 (regulator of G protein signaling 5)
- TMPO (thymopoietin)
- XPO7 (exportin 7)
- RRM2 (ribonucleotide reductase regulatory subunit M2)
- PRDX4 (peroxiredoxin 4)
- CHI3L1 (chitinase 3 like 1)
- PTTG1 (PTTG1 regulator of sister chromatid separation, securin)
- HNRNPH1 (heterogeneous nuclear ribonucleoprotein H1)
- CDK1 (cyclin dependent kinase 1)
- CCNA2 (cyclin A2)

Set: LJP006 SKBR3 24H-WZ-4-145-0.12
